# Transcriptional Alterations Bph GSE132714 1

Organism: Homo sapiens
Source: Enrichr library RNAseq Automatic GEO Signatures Human
Set type: genes differentially expressed between conditions of a GEO RNA-seq study

Up-regulated or higher (250):
IKZF3, CYP2F2P, FCHO1, C6, SLC2A6, ATP8B3, IL2RB, LRFN5, FBXO39, NOD2, PTGIR, HIVEP3, KCNJ3, IGF2, SHCBP1, ATP11A, TRPC4, CCBE1, NAV1, RP1-138B7.4, HIC1, MAP1A, NKD1, IRF2BPL, P2RY8,
KIAA1549L, HUNK, ADCY7, FAM171A2, WDFY4, TRIL, LZTS1, CDT1, BICC1, SH3BP2, NF2, CIITA, ARHGAP35, DNAH2, CDK15, CILP2, PIK3CD, LASP1NB, TTC28, ORAI2, CFP, COL14A1, HELZ2, ADAM12, FUT7,
CLEC17A, TRERF1, TCF7, KIF26B, RFTN2, CTSC, SRGAP1, KIAA1614, ZNF469, SCN8A, F7, ITPR1, PLEC, CD5, BLZF2P, IL17RD, MYO1G, ADGRA1, ZEB2, NAV3, SSTR3, C7, RNF213, FAM53B, DCLK1,
AC026348.1, FAT1, SNX20, RP11-958N24.1, LGALS2, CC2D2A, FOXK1, CBX6, PGR, NCF1, TMEM221, PPP1R16B, SPN, GP1BA, RP11-686D22.10, S1PR2, MACF1, AHDC1, RPL39P5, NOL9, CLEC7A, ATRNL1, KALRN, STK10, PTPN7,
TMEM82, RP11-401E5.2, ADAP2, PCSK6, CPT1C, PCDHB9, EPHB1, EDIL3, GATA6, PCDHGB2, GALNT10, PAPPA, HS6ST2, PCDHB16, NFE2, FCRL6, ANGPT2, CLIP2, DBP, SLC28A1, DOCK10, SCUBE3, SCD5, NR1H4, ASTN1,
PLCG2, POSTN, SOX4, TBC1D16, KCNQ2, RP11-613F22.6, ROBO2, FLRT2, SCN2A, RPL36AP15, ASPA, HLA-DQA1, LLNLF-187D8.1, GALNT13, NFAM1, ADAMTS12, GNG2, TULP2, PIEZO2, ARL9, RP11-546B8.3, GLI3, HAPLN1, LINGO2, RUNX3,
PCNX2, RASGRP4, LINGO1, LAIR1, MNX1, DCHS1, FRRS1L, FYB1, HELLS, SPA17P1, MYO1F, RPL7P26, FAM20A, ATP1B2, SOBP, PAX5, DZIP1, RP1-102E24.6, SH2B3, NLRC3, ABCA1, AKNA, APBA2, ZNF423, ITGAL,
KRT86, SULT1C4, PRTG, RSAD2, FOXE1, TSPAN11, TIPE3, LILRA2, NRK, C3orf80, PKD1P1, ITGAM, SERTAD4BP, RP11-281O15.2, BMP5, SPATC1, RAB37, DLX2, ST3GAL2, LRP1, ITGA4, GPR65, LRRN3, FAT4, FCGR2C,
GPC6, DOCK2, VCAN, HMCN2, PDE4C, AOC4P, CD6, CLEC3A, SETP2, GINS4, ADGRE2, NCKAP1L, ADRB3, NRXN2, SPRED3, CACNA1C, SLIT3, VAV1, RP11-193H5.2, RAB42, HTR2A, EVC, PREX2, INKA2, TIPE1,
ICOSLG, GPRIN3, ALX4, TNFSF14, TRHDE, SAMD3, TP73, CERKL, AXIN2, ENPEP, PEAK1, MS4A2, CABLES1, CD37, AC138035.3, TSSK4, TLR10, ADAMTSL4, JAKMIP2, C1QL1, PADI2, LILRA1, ZNF503, NOTCH1, ZNF618

Down-regulated or lower (250):
AADAT, ABO, AC004381.6, AC005336.4, AC005336.5, AC011290.5, ACADL, ACAT2, ACTC1, ACTN2, ADPRM, ALOX12B, ALOX15B, AMN, ANKRD37, ANKRD46, ANPEP, AOX3P, APPL2, ARMCX3, ASB5, ASCL1, ATP6V0A4, ATP6V1C2, BNIPL,
BTNL9, C11orf71, C1orf210, C6orf52, C9orf152, CA4, CACNA2D1, CALCA, CARTPT, CBLL1, CCDC68, CCDC74A, CCDC74B, CCK, CCNI2, CD177, CDC14B, CDKN2C, CLDN3, CLGN, COL23A1, COMMD10, COQ2, COXFA4L3, CRISP2,
CTB-167G5.7, CTBS, CTD-2021K4.1, CYP2U1, CYP39A1, CYP4F2, CYP4F25P, CYP51A1, DDC, DEFB132, DNER, DYNLT2, E2F5, EFHD1, EGF, ELF5, ELL3, ELOVL2, EMX2, ENOPH1, EPB41L4B, EPHA5, EPM2AIP1, ERI2, ERLEC1,
ERO1B, FADS2, FCN2, FGL1, FKBP1B, FOXI1, FSD2, FUT3, GALE, GMNC, GNMT, GRP, GSTM3, GTF2E2, H2BC21, H2BC7, HCAR2, HENMT1, HMGCR, HMGCS1, HMGN5, HOXD1, HOXD4, HSD17B13, IFT57,
IL17B, IL17RB, IL20RA, IL36R, INSIG1, IPMK, KCNN2, KCNS1, KL, KNSTRN, KRT7, L1CAM, LCN6, LDAH, LRRC24, LRRFIP2, LSS, LY6K, MAGEB17, MAOA, MCEE, MEAF6, MLXIPL, MME, MPZ,
MS4A8, MSMO1, MST1R, MT1L, MUC13, MVK, NBEAP3, NELL1, NPIPB15, NPPA, NPY, NUDT12, NUDT9, NXPE4, ORM2, PABPC1L2A, PABPC1L2B, PADI3, PAK1IP1, PCDH20, PEX10, PEX2, PEX6, PGBD3, PGC,
PLP1, PLPP6, PM20D2, POPDC2, PPM1B, PPM1E, PPP1R10, PRDM8, PSCA, PUDP, RAB6C-AS1, RAB6D, RAD18, RBM20, RECQL4, RETREG1, RFLNA, RMI1, RP1-34B20.4, RP11-163O19.8, RP11-213G2.3, RP11-248C1.3, RP11-434D2.11, RP11-496H1.1, RP11-504P24.3,
RP11-529A4.7, RP11-562I5.1, RP11-599B13.9, RP11-81M19.3, RP11-87C12.2, RP5-1056L3.3, RPL29P14, RPS10-NUDT3, RPS4XP16, RTCA, SALL3, SCG2, SCML2P1, SCNN1G, SEMA4G, SERHL2, SERPINI1, SERPINI2, SERTM2, SGCE, SH3BGR, SH3GL2, SIX2, SLC22A23, SLC25A18,
SLC25A20, SLC27A2, SLC29A2, SLC2A12, SLC38A11, SLC38A4, SLC4A9, SLC5A8, SMIM22, SMPD2, SNAP91, SNCA, SNX25, SPAG6, SPON2, SQLE, STARD3NL, STC1, STC2, STK39, STRADB, STYK1, SV2B, TAC1, TBC1D30,
TBPL1, THBS4, TIGD7, TIMM8AP1, TMEM220, TMEM41B, TMSB15A, TRGV2, TRGV4, TRGV5, TRGV5P, TRGV7, TRGV8, TSC22D3, TUBA3D, UBE2FP1, UNC5D, VEGFA, WNT5B, ZBED8L, ZNF223, ZNF239, ZNF473, ZNF75D, ZSCAN21

Study: GSE132714
